Organism: Homo sapiens
Source: Enrichr library LINCS L1000 CRISPR KO Consensus Sigs
Set type: genes differentially expressed after knockdown, knockout, mutation or overexpression of the named gene
Resource: https://maayanlab.cloud/sigcom-lincs/#/Download

Up-regulated or higher (245):
ABCC5, ABHD3, ACTC1, ADH1B, AKR1C2, AMOTL2, ANK2, AOPEP, AQP3, ARG2, ASCL1, ASGR2, ASPN, ATF1, ATP2A3, ATP5ME, BAHCC1, BARX1, BCAM, BCL7B, C4BPA, C4BPB, C7, CALCA, CAPN1,
CAPZA2, CBS, CCL21, CCN3, CCNL2, CD302, CD33, CD4, CD7, CDA, CDC25A, CDC7, CDK11A, CDKN1C, CDKN2C, CFD, CFH, CHAC1, CHI3L1, CHST2, CITED2, CLEC3B, CNPY3, COMP, COX8A,
CP, CPB1, CPVL, CRABP2, CREB1, CRLF1, CTH, CTNND1, CXCL8, CYP1B1, DAPK1, DCN, DCT, DEGS1, DES, DLC1, DNAJA3, DPT, EEF1E1, EHBP1L1, ELN, EML3, ENO3, EXT1, FADS1,
FAM13A, FBLN1, FBLN2, FBXW12, FCGR2B, FGA, FLRT3, FOXD1, FRZB, FST, FXYD2, G0S2, GAPDH, GAS1, GATA2, GDF15, GEM, GNAL, GPRC5C, GPSM3, GPX3, GREM1, GRK2, GSE1, GSTM3,
GTF2B, GULP1, HAMP, HAS2, HAUS2, HOXB2, HOXB6, HOXC10, HOXC6, HS2ST1, HSPB8, HSPE1, ID1, ID2, ID4, IGFBP5, IMP3, IPO13, IRX5, ITGA2B, ITGBL1, KAZN, KDM5D, KIAA0232, KIAA0513,
KIF1A, KLK11, KRT10, LEPR, LGR4, LIMD2, LPAR1, LPL, LRRC8D, LTBP3, LUM, LY6E, MAMLD1, MAOA, MAP2K1, MBOAT7, MEST, MOB4, MPC1, MT1M, MUC1, MXRA8, NADK, NAMPT, NCAM1,
NFE2, NGF, NIT1, NMU, NOTCH1, NOTCH2NLA, NPY1R, NR2F2, NREP, NUSAP1, NXF1, NXN, OBSL1, PAK1IP1, PCGF3, PCLAF, PCP4, PDGFC, PDGFRA, PEG10, PENK, PER3, PHTF2, PIMREG, PKM,
PLAT, PLCXD1, PLN, PMM2, PNN, POLR2L, PPP1R1A, PPT2, PRELP, PRKAR2B, PRPH, PTGS2, PTPN13, RAB5IF, RAF1, RBP1, REC8, RFC5, RGS16, RIT1, RPS4Y1, RTN2, RXRA, S100A4, SC5D,
SCUBE2, SELENOW, SERPINE2, SGCD, SGCE, SIX1, SLBP, SLC19A2, SLC29A1, SLC38A2, SLC75A1, SLIT2, SOCS2, SPTSSA, SRF, SSBP2, SST, STC1, STIP1, STS, SULT1A2, SYBU, TAGLN3, TCEAL9, TENT4A,
TFPI2, THAP11, TIMP3, TM7SF2, TMEM33, TMPO, TMSB15A, TNC, TNFRSF25, TNNT1, TPPP3, TPSAB1, TSPYL5, TUBB2B, VCAN, YTHDF1, ZDHHC7, ZFP36L1, ZFPM2, ZGPAT

Down-regulated or lower (244):
A2M, ABCG2, ABLIM1, ACE2, ACP5, ACP6, ACTA2, ADA, ADAM12, AGPS, AK4, AKR1B10, AKR1C3, ALDH1A1, ANO1, ANXA1, AP2B1, AREG, ARHGEF3, ARID5B, ARL6IP5, ATP9A, AUTS2, AZGP1, BABAM2,
BACE2, BAMBI, BCL2L14, BHLHE41, BLNK, BTG2, C1QA, C1QB, C1S, CAMK2N1, CAST, CCL4, CD52, CD53, CD59, CD69, CD8B, CD96, CDH17, CDH3, CDK14, CEACAM1, CEACAM6, CFLAR, CH25H,
CHGB, CLDN8, CLEC2D, CNOT4, COPA, COPS7A, CPA3, CRAT, CRYBG1, CST7, CTNNA2, CTSZ, CX3CL1, CXCL13, CYB561, CYP27B1, CYTIP, DHRS11, DIAPH2, DIO2, DNTT, DRC9, DSG2, DSG3, ECPAS,
EDN3, EFNB2, EIF2S3, ELF5, ENPP2, EPCAM, ERAP2, ERBB2, ETHE1, FABP7, FAH, FAR2, FKBP11, FXYD3, GABRP, GALNT10, GBP2, GDI2, GJA1, GLG1, GLIPR1, GNLY, GPI, GPM6B, GPR171,
GPR18, GRIA2, GSDME, GZMA, GZMB, GZMH, HERC6, HLA-A, HLA-B, HLA-DQA1, HMGCS2, HOPX, HPGD, IARS2, IER3, IFI27, IFIH1, IFITM3, IFNG, IL1A, IL20RA, IMPDH2, IRF6, ISG20, ITGA6,
KCNN4, KLRK1, KRT14, KRT18, KRT20, KRT5, KRT8, LAIR1, LAMA3, LAMC2, LAMP3, LGALS4, LRIG1, LTF, LXN, MACF1, MAGEA3, MAN1A1, MAP7, MARCKSL1, MED24, MGP, MICAL3, MICALL1, MKNK1,
MMP1, MMP11, MMP12, MVP, MXRA7, MYBPC1, MYO5C, NANS, NEBL, NEDD9, NFIB, NKG7, OAS2, OAS3, ODAM, OFD1, OPN3, P2RY14, PAQR6, PARP12, PDCD4, PDE4B, PI3, PIP, PIP5K1B,
PLA2G7, PLAC8, PLAU, PRF1, PRKACB, PTCH1, PTK2, QDPR, RARRES1, RASSF2, RBKS, REEP5, RFNG, RGCC, RGS1, RHOB, RMND1, RNASET2, ROPN1B, RSAD2, S100A7, SAMM50, SCGB1D2, SCGB2A2, SELENOP,
SERPINA1, SERPINI1, SFRP1, SH3YL1, SLAMF7, SLC16A1, SLC22A5, SLC25A1, SLC2A5, SLC39A8, SMC6, SNAP25, SORL1, SOX9, SPARC, SPARCL1, SPRR3, SPTBN1, SRC, ST6GALNAC2, STAP1, TARBP1, TARP, TBX3, TCF4,
TENT5C, TEX10, TFF1, TKT, TM4SF1, TNFAIP3, TP53I3, TPD52, TRAF3IP2, TRAP1, TRIM22, USP18, VWF, WSB2, XBP1, XYLT1, YBX3, ZBTB38, ZFP36L2

Gene set: AKR1B1
